Organism: Homo sapiens
Source: Enrichr library LINCS L1000 Chem Pert
Set type: genes differentially expressed after treatment with a drug or compound
Resource: https://clue.io/

Up-regulated or higher (31):
ADAM17, ADH5, AP1M2, ARHGAP28, ARID5B, ASIC2, ATXN2L, BHLHE40, CA4, CARMIL1, CCHCR1, CDC14B, CENPS, CLDN7, COPZ2, CREB3L1, CYP51A1, DTNA, F11R, FAIM, HAVCR1, HDAC6, PHKB, SGF29, SH3BP5,
SMNDC1, SYK, TBC1D1, TSKU, WASHC3, XBP1

Down-regulated or lower (10):
- ANO10 (anoctamin 10)
- APOC4 (apolipoprotein C4)
- APRT (adenine phosphoribosyltransferase)
- BLOC1S1 (biogenesis of lysosomal organelles complex 1 subunit 1)
- CSF2RA (colony stimulating factor 2 receptor subunit alpha)
- DYNC1LI2 (dynein cytoplasmic 1 light intermediate chain 2)
- FGA (fibrinogen alpha chain)
- FXR1 (FMR1 autosomal homolog 1)
- H2BC8 (H2B clustered histone 8)
- HESX1 (HESX homeobox 1)

Gene set: CPC006 HA1E 6H-BRD-K08451418-10.0
